MAST2 knockdown 96h PC3
Homo sapiens, Enrichr library L1000 Kinase and GPCR Perturbations

Set type: genes differentially expressed after knockdown, knockout, mutation or overexpression of the named gene
Resource: https://clue.io/

Up-regulated or higher (300):
ABCC9, ABO, ACTG1, ADAM18, ADAMTS13, ADAMTSL2, ADRA1A, ADRB1, AGAP2, AGFG2, AKAP5, ANGEL1, AP4E1, APOL5, ARFRP1, ARHGAP26, ASB4, ASIP, ASMTL-AS1, ATP2B3, ATP9B, ATXN7L1, AVPR1A, B3GNT4, BCL2,
BTD, CACNA1B, CACNA1C, CADPS, CBFA2T2, CCDC22, CCNK, CD28, CDIP1, CDKL5, CDX4, CELF3, CERNA1, CFAP68, CHRNB3, CHRNB4, CHRND, CINP, CLCN7, CLDN11, CLDN14, CLDN6, CLDN9, CNNM1, CNNM2,
COL8A1, CPNE6, CYP2U1, DCAF4, DECR1, DGKQ, DHRS12, DLGAP2, DNM2, DPYSL4, DRD2, DRICH1, DUSP21, E2F2, ELK1, EPB41L5, FAM135A, FAM13C, FAM76A, FBXO4, FBXW10B, FETUB, FFAR3, FGF6, FKRP,
FLJ20712, FRMPD4, GAD2, GAPDH, GFM1, GGCX, GHSR, GIPR, GJC2, GNAS, GNRHR, GOLGA6A, GPR12, GPR75, GPRASP3, GRIN1, GRIN2B, GSC2, GUCA1B, H4C7, HCN4, HCRT, HIC1, HR44, HRH3,
HS3ST3B1, HSF4, HTR4, ICAM5, IFNA5, IGH, IKZF3, IL22, INPP4A, INPP5K, INVS, ITGB1, ITPK1, JAK3, JPH2, JPH3, KCNA1, KCNJ4, KCNK13, KCNMB2, KIAA0319, KIAA0408, KIAA0509, KIAA1654, KLF17P1,
KPLCE, KRT19P2, KRT35, KRTAP1-3, KRTAP2-4, L3MBTL1, LIMD1, LIME1, LINC02249, LOC100093698, LOC100127886, LOC100129648, LOC100130331, LOC100288594, LOC257152, LOC92249, LRP2BP, LRPPRC, MAML3, MAP3K13, MAPK11, MAPK4, MAPK8IP3, MAPKAPK5-AS1, MAPRE2,
MCCC1, MCF2L2, MCPH1, MED9, MGAT5, MIP, MKRN2, MMP26, MPI, MSH4, MUSK, MYO3A, NAG18, NAGPA, NCKIPSD, NEU2, NEUROG3, NGDN, NIPAL3, NOP14-AS1, NOX3, NPBWR2, NPPC, NPVF, NPY4R,
NR2F6, NRP2, OCLM, OCM2, ODAD2, OMP, OPRD1, OR10J1, OR11A1, OR12D2, OR2F2, OR2J2, OR2J3, OR2S2, OR2W1, OR3A3, OR7A17, OTOF, PAFAH2, PAK6, PAPOLB, PARL, PAX4, PCDH11X, PCDHA3,
PCDHB17P, PCDHB8, PCDHGA11, PCDHGA9, PDCD1LG2, PDHA1, PDIA2, PDZD7, PIGZ, PITPNM3, PLOD3, PLSCR2, POU3F3, POU6F2, PPARA, PPIA, PRDM9, PRKN, PRPF18, PRPF31, PSD, PSG3, PTPN21, PTPRJ, PTPRS,
RAB3A, RAB40AL, RASGRF1, RASGRP2, RBBP9, RFX1, RIC3, ROS1, RPIA, RPL24, RPL7, SARDH, SERGEF, SLC25A30, SLC38A3, SLC45A2, SLC4A10, SLC5A4, SLC8A1, SLC9A3, SLCO1A2, SPACA1, SPATA31F2P, SPICE1, ST8SIA3,
SUPT7L, SYT2, TAF1, TAF4B, TAS2R14, TAS2R16, TAS2R4, TEX12, THPO, TLL2, TLN2, TLX2, TMEM120B, TMEM183A, TMEM59L, TMEM8B, TNPO2, TREH, TRHR, TRIM46, TRPC5, TRPM1, TSHZ2, TSKU, TTC31,
TUBA8, UBC, UBE4A, ULK4, URB1, VHL, VPS13C, VPS53, WDR25, XYLB, ZCCHC4, ZFTRAF1, ZNF132, ZNF225, ZNF343, ZNF391, ZNF41, ZNF471, ZNF480, ZNF549, ZNF550, ZNF749, ZNF780B, ZP2, ZXDB

Down-regulated or lower (300):
ABI2 ACKR2 ACKR5 ACRV1 ADAM30 ADAM3A ADCY10 AFDN AFF2 AKIRIN2-AS1 ALDOAP2 ALX4 ANXA2P3 ARHGAP10 ARMH3 ARR3 ART1 AZGP1P1 BAG3 BCL9 BFSP1 BRINP3 BZW1 C10orf95 C11orf16
C1orf50 CACNA1E CADM3 CARD10 CASP10 CASP2 CATSPERB CATSPERG CCDC40 CCDC57 CCHCR1 CD58 CD5L CD68 CDK2 CDKL2 CEP43 CFAP70 CHD9 CHRNA2 CLCF1 CLCN1 CLIC4 CPLANE1 CSF3
CSPP1 CST8 CTAGE11P CTNNA3 CUL3 CYLC1 CYLC2 DDR1-DT DGCR11 DGCR8 DHRS7 DIAPH2-AS1 DMC1 DNAH3 DOCK5 DRAP1 DSTNP2 DUX4L8 DYM DYNC2I1 EFR3B ELL EPN2 ERC2-IT1 ERICH1
EXD3 FAM106A FAM120A FAM204A FAM66D FLJ11292 FLJ21369 FOXN3-AS2 FRMD4A FSCN3 FSTL4 GABRA3 GABRR2 GBF1 GBX2 GDF15 GDF9 GJA8 GK2 GLP1R GLRA2 GNAT2 GNAT3 GNL3LP1 GOLT1B
GPD2 GPR37L1 GPR4 GREB1L GSTT4 GTPBP1 GUCY1A2 GUCY2D HCG9 HDGFL3 HES1 HIVEP3 HOXA6 HOXB8 HOXC11 HYAL2 HYDIN IBA57 IER3 IFNA4 IFNA6 IGLV6-57 INPP5B INPP5E KCNA2
KDM8 KIF13A KIF1C KIFBP KIR3DX1 KIRREL1 KRT76 LAG3 LILRP2 LIMK1 LINC00474 LINC01565 LINC03124 LOC100131825 LOC100287387 LOC100294145 LOC57399 LOC647070 LOC730227 LRIT1 LRRC37BP1 LTK LUZP2 LYZL6 MADCAM1
MAGEC3 MAPK1IP1L MAST2 MGAT3 MICALL2 MIER2 MKRN7P MMP16 MPL MST1L MTAP MTNR1A MTRF1L MYCBP MYCNOS MYO1C MYOZ3 MYT1 MZT2B NCAPH NIN NPAT NSD1 NSD3 NUDT7
NUP54 OAZ3 ODF1 OPRM1 OR10C1 OR1F1 P2RX6 PAFAH1B2 PCDH1 PCMT1 PDE6A PHAF1 PIWIL2 PKNOX1 PLAC4 PLEKHG3 POFUT2 POM121L9P POU4F3 PPARD PPIL6 PPP1R37 PPP1R3A PPP2R5A PRDM1
PRDM10 PRKACG PTMA PXN QPCTL QTMAN RAB27B RABEP1 RAC2 RAD23B RAD54L RASSF8 REST RGSL1 RHEB RNF19B RNF2 RNF40 RO60 RPL13P5 RPL35A RPL3L RPL5 RPS14 RPS16
RPS20 RPS3A RREB1 RRH RSPH6A RUNX2 SCIN SCNN1G SEMA6C SHC1 SIGLEC6 SIGLEC7 SIGLEC8 SLC14A2 SLC1A7 SLC25A44 SLC39A1 SLK SMG5 SNPH SNTB2 SNX29P2 SNX6 SOCS7 SOX30
SPDEF SPN SPTLC3 SSTR2 SUPT20H SYCP1 TACSTD2 TAS2R7 TASOR TBC1D10B TBL1Y TBX1 TBX6 TCP10L TCP10L3 TEX13A TGM4 THAP11 TIMP1 TMC7 TMEM212 TMSB10 TRBV10-2 TRIM3 TRPM8
TSSK1B TTLL5 TUB TUBA1C UBA6 UBAP2L UBTD1 UBXN1 USP22 USP24 VEZT VIPR2 VPS37A WNT2B ZC3H7B ZCCHC8 ZFR2 ZIC4 ZNF197 ZNF384 ZNF385D ZNF44 ZNF484 ZNF710 ZNF816
